Organism: Homo sapiens
Source: Harmonizome dataset LINCS L1000 CMAP Signatures of Differentially Expressed Genes for Small Molecules
Set type: small molecule perturbation
Association: gene-small molecule associations by differential expression of gene following small molecule perturbation
Measurement: gene expression by L1000 assay

Increased expression (184):
1060P11.3, ABCC5, ACKR3, ACSM5, AGT, AKR1B10, ALDH3A1, ALDH5A1, ALDOC, ANGPTL2, ANXA9, APPBP2, AQP9, ATG12, ATP2B1, BANK1, BLNK, CADM1, CAP2, CCL20, CCL5, CD99, CDH3, CFB, CFI,
CHMP6, CNN1, COL11A1, COL5A2, CPE, CTTN, CXCL8, CYBA, CYBB, CYP1A1, CYP1B1, CYP2J2, DAB2, DEFB1, DHRS2, DHRS3, DIRAS3, DOK5, EFNB2, EPHB2, EPHX1, ERBB4, EXOSC4, F8, FAM107A,
FAM216A, FBLN1, FBN1, FCGR2B, FGFR4, FGG, FHL1, FKBP11, G0S2, GAA, GABRP, GAP43, GAS1, GNAI1, GPC3, GPM6A, GPM6B, GPNMB, GPRC5B, GPX2, GPX3, GSTM3, H1-2, H2BC12, HBB,
HLA-DQA1, HMOX1, HNRNPD, HOXD3, HRH1, HS3ST2, ID1, ID3, IFITM1, IGFBP2, IGFBP3, IGFBP5, IKZF1, IL1R1, IL1R2, IQCK, JAM2, KCNJ2, KCTD12, KRT19, LEPROT, LRRN3, LY86, LYN, LYZ,
MAN1C1, MAP2, MATN2, MBP, ME1, MEF2C, MMP7, MXRA5, NDP, NEB, NQO1, OBSL1, OPTN, PCK1, PDE1A, PDGFRA, PEG3, PER2, PFKL, PLEKHF2, PLIN1, PLOD2, PLPP3, PLPPR4, PLVAP,
PPARD, PTGS1, PYCARD, PYCR1, QPRT, RAB11FIP1, RAMP1, RAP2C, RARRES2, RBP1, REEP5, REG1A, RETREG1, RHOBTB3, RNASET2, S100A7, SCGB2A2, SDC2, SEPTIN6, SERPINA3, SERPINF1, SGCB, SH3BGR, SLC38A1, SLPI,
SPARCL1, SPATA20, SPINK1, SPON1, SPRR1A, SPRR3, SST, ST6GALNAC2, STC1, STK26, STMN2, SULF1, TBC1D9, TCF4, TFPI2, THBS2, THY1, TIMM22, TM4SF4, TM7SF2, TMEM45A, TNFAIP2, TPSAB1, TSPAN7, TTC3,
TWIST1, TYROBP, UCP2, VEGFC, VTCN1, XIST, ZIC1, ZNF423, ZNF91

Decreased expression (123):
- TBL1X (transducin beta like 1 X-linked)
- FABP5 (fatty acid binding protein 5)
- LBR (lamin B receptor)
- NPY1R (neuropeptide Y receptor Y1)
- TGFBR2 (transforming growth factor beta receptor 2)
- CDC20 (cell division cycle 20)
- ATP1A1 (ATPase Na+/K+ transporting subunit alpha 1)
- JADE2 (jade family PHD finger 2)
- GCH1 (GTP cyclohydrolase 1)
- BEX1 (brain expressed X-linked 1)
- MTHFD2 (methylenetetrahydrofolate dehydrogenase (NADP+ dependent) 2, methenyltetrahydrofolate cyclohydrolase)
- KRT14 (keratin 14)
- SMC4 (structural maintenance of chromosomes 4)
- ATG3 (autophagy related 3)
- CHMP4A (charged multivesicular body protein 4A)
- CKS2 (CDC28 protein kinase regulatory subunit 2)
- SLC4A4 (solute carrier family 4 member 4)
- PLAAT4 (phospholipase A and acyltransferase 4)
- NR2F6 (nuclear receptor subfamily 2 group F member 6)
- UBE3C (ubiquitin protein ligase E3C)
- PKP1 (plakophilin 1)
- PLEKHM1 (pleckstrin homology and RUN domain containing M1)
- MTSS1 (MTSS I-BAR domain containing 1)
- DESI2 (desumoylating isopeptidase 2)
- MAF (MAF bZIP transcription factor)
- KRT15 (keratin 15)
- SPATS2L (spermatogenesis associated serine rich 2 like)
- HBEGF (heparin binding EGF like growth factor)
- RUBCNL (rubicon like autophagy enhancer)
- PLPP2 (phospholipid phosphatase 2)
- NOP56 (NOP56 ribonucleoprotein)
- C1orf116 (chromosome 1 open reading frame 116)
- PCNA (proliferating cell nuclear antigen)
- SDC4 (syndecan 4)
- DNAJB1 (DnaJ heat shock protein family (Hsp40) member B1)
- RND3 (Rho family GTPase 3)
- TOP2A (DNA topoisomerase II alpha)
- MELK (maternal embryonic leucine zipper kinase)
- LDLR (low density lipoprotein receptor)
- IGHD (immunoglobulin heavy constant delta)
- TRBC1 (T cell receptor beta constant 1)
- CD36 (CD36 molecule (CD36 blood group))
- GLOD4 (glyoxalase domain containing 4)
- PLAAT3 (phospholipase A and acyltransferase 3)
- TYMS (thymidylate synthetase)
- AKAP1 (A-kinase anchoring protein 1)
- NEBL (nebulette)
- IGHM (immunoglobulin heavy constant mu)
- TXLNA (taxilin alpha)
- CAMK2N1 (calcium/calmodulin dependent protein kinase II inhibitor 1)
- RRM2 (ribonucleotide reductase regulatory subunit M2)
- TTLL12 (tubulin tyrosine ligase like 12)
- ITGAE (integrin subunit alpha E)
- NRP1 (neuropilin 1)
- ADI1 (acireductone dioxygenase 1)
- VEGFA (vascular endothelial growth factor A)
- TMEM100 (transmembrane protein 100)
- AQP3 (aquaporin 3 (Gill blood group))
- HSPA8 (heat shock protein family A (Hsp70) member 8)
- ATF5 (activating transcription factor 5)
- TARP (TCR gamma alternate reading frame protein)
- VAPA (VAMP associated protein A)
- CCT6A (chaperonin containing TCP1 subunit 6A)
- TUBB4B (tubulin beta 4B class IVb)
- ALCAM (activated leukocyte cell adhesion molecule)
- NDC80 (NDC80 kinetochore complex component)
- PLAC8 (placenta associated 8)
- CDC25B (cell division cycle 25B)
- PAPSS2 (3'-phosphoadenosine 5'-phosphosulfate synthase 2)
- MSMB (microseminoprotein beta)
- AUTS2 (activator of transcription and developmental regulator AUTS2)
- ARHGAP29 (Rho GTPase activating protein 29)
- LSM5 (LSM5 homolog, U6 small nuclear RNA and mRNA degradation associated)
- AZGP1 (alpha-2-glycoprotein 1, zinc-binding)
- EIF4E (eukaryotic translation initiation factor 4E)
- TPMT (thiopurine S-methyltransferase)
- DNAJA1 (DnaJ heat shock protein family (Hsp40) member A1)
- BCHE (butyrylcholinesterase)
- CST7 (cystatin F)
- KIF14 (kinesin family member 14)
- CCT3 (chaperonin containing TCP1 subunit 3)
- ENC1 (ectodermal-neural cortex 1)
- SCNN1A (sodium channel epithelial 1 subunit alpha)
- HOXC6 (homeobox C6)
- CLEC2B (C-type lectin domain family 2 member B)
- UCK2 (uridine-cytidine kinase 2)
- FOXF1 (forkhead box F1)
- CAV2 (caveolin 2)
- IMPA2 (inositol monophosphatase 2)
- NR2F2 (nuclear receptor subfamily 2 group F member 2)
- ETV1 (ETS variant transcription factor 1)
- HOXC10 (homeobox C10)
- MLLT11 (MLLT11 transcription factor 7 cofactor)
- LAP3 (leucine aminopeptidase 3)
- DDIT4 (DNA damage inducible transcript 4)
- SGK1 (serum/glucocorticoid regulated kinase 1)
- KRT18 (keratin 18)
- MAP7 (microtubule associated protein 7)
- CSE1L (chromosome segregation 1 like)
- PSMG1 (proteasome assembly chaperone 1)
- SORBS2 (sorbin and SH3 domain containing 2)
- HSPH1 (heat shock protein family H (Hsp110) member 1)
- PACSIN2 (protein kinase C and casein kinase substrate in neurons 2)
- EXT1 (exostosin glycosyltransferase 1)
- CA2 (carbonic anhydrase 2)
- DNAJA3 (DnaJ heat shock protein family (Hsp40) member A3)
- CD24 (CD24 molecule)
- KRT5 (keratin 5)
- HSPA1A (heat shock protein family A (Hsp70) member 1A)
- MICALL1 (MICAL like 1)
- ADGRG2 (adhesion G protein-coupled receptor G2)
- FZD7 (frizzled class receptor 7)
- ATP1B1 (ATPase Na+/K+ transporting subunit beta 1)
- DPYSL2 (dihydropyrimidinase like 2)
- PNP (purine nucleoside phosphorylase)
- NKX3-1 (NK3 homeobox 1)
- GLRX (glutaredoxin)
- ITGAV (integrin subunit alpha V)
- PTPRD (protein tyrosine phosphatase receptor type D)
- RGS1 (regulator of G protein signaling 1)
- HPGD (15-hydroxyprostaglandin dehydrogenase)
- MAPK13 (mitogen-activated protein kinase 13)
- CCNA2 (cyclin A2)

Gene list: BRD-K79090631_CGP-60474_MCF10A_24_h_0.04_um
